# LJP005 BT20 3H-NVP-AUY922-0.37

Organism: Homo sapiens
Source: Enrichr library LINCS L1000 Chem Pert
Set type: genes differentially expressed after treatment with a drug or compound
Resource: https://clue.io/

Up-regulated or higher (24):
AGR2 AKR1C1 AKR1C2 ASCL1 BAG3 CES1 CLDN3 CYBA DNAJB1 EIF5A FHL1 H2BC8 HSPA1A HSPA5 HSPA6 HSPA8 HSPH1 HYOU1 IFRD2 PIGR SFN SFTPA2 SLC27A2 XBP1

Down-regulated or lower (18):
ABCC3, ARL4C, CA2, CXCL13, FGFR2, FGFR3, GRB14, HES1, LIMCH1, MMP7, P3H2, PEG10, PLK1, RAD23B, RIN2, S100A2, S100A8, SOX9
